Organism: Homo sapiens
Source: Enrichr library L1000 Kinase and GPCR Perturbations
Set type: genes differentially expressed after knockdown, knockout, mutation or overexpression of the named gene
Resource: https://clue.io/

Up-regulated or higher (300):
AAK1, AAMP, ABCA2, ABCA7, ACRV1, ACSL1, ACTB, ADAM20, ADAR, ADAT1, AFF3, AKAP17A, ALX3, ANKHD1, AP2B1, APPL2, ARSL, ASXL1, ATP6V0E1, BAIAP2L2, BAX, BBIP1, BCLAF1, BDKRB2, BIN3-IT1,
BIRC3, CALM2, CAMKK2, CAMSAP2, CASP2, CCDC7, CCDC9, CCDC93, CDK9, CDKL2, CFAP74, CGGBP1, CHRNA10, CHST5, CIRSR, CLCN5, CLDN6, CMKLR2, CNNM4, CNTLN, COPS7A, COX15, CRHR1, CRIP1, CRLF3,
CRYAB, CTAGE1, CTC1, CTDSPL, CYP2B7P, DAB1, DDX60, DEF6, DHX29, DHX58, DIRAS2, DKKL1, DLEU2, DMXL2, DNAI4, DNM1, DPF3, DRD2, DSCR4, ECM2, EHD1, EI24, EIF4EBP2, EIF5B, ELP3,
ENTPD3, ENTR1, EPB41L4A, EPB41L5, ERCC4, EVC, EXOSC2, FABP4, FAM114A2, FAN1, FANCA, FBLN1, FBXW10B, FECH, FKBP9, FKSG49, FSTL4, GAL3ST4, GIMAP6, GNG13, GP6, GPATCH4, GPR21, GRM3, GUSBP11,
H3C6, HECTD4, HIF1AN, HIP1R, HMGB3P1, HOXA10, HS2ST1, HS3ST1, HUS1, HUWE1, IER3IP1, IGHG1, IKZF2, IL6ST, INPP4A, INTS11, IQCK, ITSN1, KAT5, KCNAB3, KCND3, KCNK1, KDM3B, KIF4A, KLHL35,
KPNA1, KPNA6, KRT19P2, KRT38, KSR1, LARP7, LINC00474, LOC157562, LOC220594, LOC339290, LOC441601, LSG1, MADCAM1, MAGEA10, MALT1, MAP6D1, MAPKAPK2, MAPT, MARCHF8, MAS1, MCMBP, MCRS1, METAP2, METTL8, MICB,
MIR600HG, MKRN2, MPP2, MRPL28, MSL3, MSRA, MTMR9, MTNR1B, MZT2A, NECTIN3, NEIL3, NEK11, NELFCD, NEUROD4, NFKBIB, NFKBIE, NHERF1, NHLRC2, NME5, NOL12, NOL9, NPDC1, NXPE3, OR7C2, PAK4,
PARP3, PCDHA2, PCNX4, PCSK6, PCTP, PDE8A, PDPR, PHACTR4, PHF20, PIDD1, PLCG1, PNO1, PNOC, PODNL1, POLG, POLR1B, POLR1G, POLR2A, POP1, POU6F1, PPIP5K1, PPP2R2D, PPP3R1, PRF1, PTK6,
PUS3, PVALB, RAB27A, RAB35, RAB3D, RACK1, RARB, RBFA, RBM22, RBM3, RCC1L, RELA, REST, RHEB, RHOQ, RIC8B, RNASEL, RNPEPL1, RPA1, RRP12, RWDD2A, SBNO1, SCARB1, SCARB2, SCYL3,
SEC23IP, SEMA4F, SEMA6A, SH2B1, SH2D3C, SHCBP1L, SLC12A3, SLC17A7, SLC1A5, SLC24A1, SLC25A32, SLC2A9, SLC5A7, SLCO1A2, SLF2, SMAD4, SMG1, SMO, SNAI2, SORBS2, SORBS3, SPAG16, SRGAP2, SRSF10, STARD8,
STRAP, SUZ12P1, SWAP70, TACC1, TAF6, TAP2, TAS2R4, TBC1D30, TBCC, TBL1Y, TBL3, TEAD3, THSD7A, TLX1, TMEM267, TMEM268, TNFRSF14, TOPORS, TOR1B, TRAV8-3, TRIM25, TRIP13, TRPV5, TSC22D2, TUBGCP2,
UBB, UBC, UBE2I, UBFD1, UCHL1, ULBP1, ULK2, UNC119, UNC5C, URB1, VCX2, VGLL3, WDR5B, WNT8B, XPO6, XPO7, YWHAB, ZC3H11A, ZFY, ZNF32, ZNF335, ZNF506, ZNF507, ZNRF4, ZSCAN32

Down-regulated or lower (300):
PACRG, SKP2, HTR5A, UCP3, OPRL1, OTOF, SLC16A7, TBX21, CA5B, LFNG, GPR37L1, FLJ21369, VPS45, CTNS, BPNT1, IRF2, CHML, HAO2, ACIN1, LIM2, SHH, MARK3, CSRP1, SEMA7A, PDLIM4,
BMP3, IMPG2, TRIM10, VSX1, PPP4R2, FAM120C, SMPDL3B, PSMD2, ATP2B3, TCP10L3, PCDHB11, ASCL2, HAND2, BMP10, ZNF248, MT1F, CDH9, CASC3, CMA1, CHRNA9, PHKG1, ULK4, SCAPER, TRIL, RAX,
ERC2-IT1, OLFML2B, CDK20, RORC, KCNH6, C14ORF56, PTPN22, MAP3K5, TRMT61B, ZBTB7C, USP33, IGKV1D-8, ACSM1, IRGC, RRAS2, SCN2B, RNF186, SLC35F6, MYH13, RBP3, SSTR5, ZMYM6, ZNF205-AS1, MBD4, MAST1,
SLC5A3, TCFL5, RPL3, RPS12, RNASEH2A, RPL23A, PLEKHM1, NIT1, DNASE1, ALDH5A1, SACM1L, H4C7, LAIR1, KCNA6, CDKL5, DISC1, RPS29, MED16, RBMY2FP, INSIG2, DNAH2, GBP2, RECQL5, TMEM151B, KRT9,
PDX1, RASGRF1, KCNIP2, LBX1, RPS3A, CYP2C8, RUNX1, VGF, KLK15, QPCTL, RPL41, CCDC28B, NECTIN1, BLCAP, HEATR6, ADRA1D, HOXD12, DHX34, SYNGR1, HRH3, THAP9, MPL, C8B, LGALS4, OR7E24,
ITSN2, LARGE1, NR1H3, IFT25, ABCC3, GLMN, FDPS, TEP1, SEMA3D, RPS18, NDUFA13, KRT3, FUT5, RPS13, KCNS3, NPAS1, GNL3LP1, PHF3, LYPLA2P1, NYX, ASCL3, TBKBP1, UROD, MEST, POFUT2,
PRRG2, CARD9, CD58, CSNK1G1, KIR2DL2, ZNF324B, TPR, PNPLA2, C3orf36, PHF2, ARID4B, RPS4X, UTF1, H1-1, TBC1D22B, INSM1, HMGCS2, SNRNP200, SIRT4, ASIP, GYPE, MTUS2, KCNC3, EEF1A2, GIP,
NT5E, CYP2A7P1, CCL13, TENT4A, ZKSCAN4, ZNF440, B3GALT4, LILRP2, KRT23, EDA2R, MYH15, RGS9, FARS2, UFC1, RAPGEF2, SLC25A17, LOC100130741, DLGAP2, PURA, CYP2W1, ACVR1B, PRO2964, B3GALT1, KCNQ1DN, ANGPTL8,
LOC646934, KCNQ4, COX6C, DGKE, ZSCAN9, PPP2R5A, MTMR8, TAT, RPL24, PAX4, OR2B6, RPS3, RGS14, HOXB8, BLVRA, CEP57, OTUD7B, ZNF771, FAM182B, H4C2, MMP3, POU2F2, HTR7P1, ACR, CEACAM21,
OPN1SW, NOP2, FOXD3, TPSD1, GDF15, KRT18, SEPTIN4, GRHPR, RPL37, ERO1B, NKG7, LINC01565, LTC4S, RSBN1, RPS6, TFF2, ADM2, NDUFA8, DTWD1, LDHAL6B, IST1, ABITRAM, DUX4L8, SLC17A5, FOXA2,
DLG3, CCDC82, IL7R, CCDC15, ZBTB7B, SLC26A1, SHANK1, SCG2, RPL3L, NAA80, TACR1, NTN3, SOX1, AZGP1, ABCB11, PDE1B, PPP1R37, LOC145678, C5orf22, PCDHB6, GAD2, TEX13A, IGHA1, CCHCR1, KCNN3,
IFNA21, SLC25A42, RPL7A, GJA5, SLC5A4, KLF17P1, GPR68, PRMT3, JMJD6, EEF2, LMX1B, PCDHA5, SLC38A1, ZNF516, ZPR1P1, KCND1, EXTL1, RAB3IL1, ART1, OXT, NR2E3, NRTN, ADGB, LOC100131298, PGK2

Set: NEK9 knockdown 96h HCC515
